# CRCGN015_MCF10A.WT.HP_24H:O20

Organism: Homo sapiens
Source: Harmonizome dataset Carcinogenome Chemical Perturbation Carcinogenicity Signatures
Set type: small molecule perturbation
Association: gene-small molecule perturbation associations by differential expression of gene following small molecule perturbation
Measurement: gene expression by L1000 assay

sulfallate 33.57 um perturbation at 24 h in MCF10A.WT.HP (Carcinogenome)

Increased expression (18):
- ABHD6 (abhydrolase domain containing 6, acylglycerol lipase)
- CXCR4 (C-X-C motif chemokine receptor 4)
- AGL (amylo-alpha-1,6-glucosidase and 4-alpha-glucanotransferase)
- INTS3 (integrator complex subunit 3)
- SPAG4 (sperm associated antigen 4)
- TCTN1 (tectonic family member 1)
- NUCB2 (nucleobindin 2)
- PACSIN3 (protein kinase C and casein kinase substrate in neurons 3)
- PPP1R13B (protein phosphatase 1 regulatory subunit 13B)
- SLC35A3 (solute carrier family 35 member A3)
- UGDH (UDP-glucose 6-dehydrogenase)
- LGMN (legumain)
- CNRIP1 (cannabinoid receptor interacting protein 1)
- TBPL1 (TATA-box binding protein like 1)
- HOOK1 (hook microtubule tethering protein 1)
- FRS2 (fibroblast growth factor receptor substrate 2)
- ACAA1 (acetyl-CoA acyltransferase 1)
- IKBKE (inhibitor of nuclear factor kappa B kinase subunit epsilon)

Decreased expression (14):
- AKR7A2 (aldo-keto reductase family 7 member A2)
- PSMB8 (proteasome 20S subunit beta 8)
- GDF15 (growth differentiation factor 15)
- DNAJA3 (DnaJ heat shock protein family (Hsp40) member A3)
- HSPA8 (heat shock protein family A (Hsp70) member 8)
- NISCH (nischarin)
- CRK (CRK proto-oncogene, adaptor protein)
- CD58 (CD58 molecule)
- ELAC2 (elaC ribonuclease Z 2)
- EIF3CL (eukaryotic translation initiation factor 3 subunit C like)
- CIAPIN1 (cytokine induced apoptosis inhibitor 1)
- PCCB (propionyl-CoA carboxylase subunit beta)
- AKR7A3 (aldo-keto reductase family 7 member A3)
- VPS28 (VPS28 subunit of ESCRT-I)
